# FPR1

Organism: Homo sapiens
Source: Harmonizome dataset LINCS L1000 CMAP CRISPR Knockout Consensus Signatures
Set type: gene perturbation
Association: gene-gene associations by differential expression of gene A following perturbation of gene B
Measurement: gene expression by L1000 assay

formyl peptide receptor 1. This gene encodes a G protein-coupled receptor of mammalian phagocytic cells that is a member of the G-protein coupled receptor 1 family. The protein mediates the response of phagocytic cells to invasion of the host by microorganisms and is important in host defense and inflammation.[provided by RefSeq, Jul 2010] (NCBI Entrez Gene Database, 2357)

Increased expression (250):
HOPX, DLK1, STK10, DDX60, AKR1B10, HPGD, GBP1, CDC20, SFRP1, PBX1, XPO7, SORL1, IFI27, BST2, WT1, OAS3, SPARCL1, ZMIZ1, CSRP1, SRGN, NBL1, PIGB, AKR7A2, RPIA, IFI44,
KRT14, ANKS1A, ADARB1, C7, NR2F6, IRAG2, IFI44L, NETO2, GCH1, MATN2, XYLT1, ISLR, PRSS3, SLC35E2B, ISG15, TARBP1, DSG3, ASPM, CRABP2, ID1, HAL, SMCHD1, ALB, TCF21, TMEM14A,
RGS4, RAPGEF2, CDH1, TBX2, TRIM14, IGF2BP3, TLE4, JCHAIN, LTBP2, PKP1, HERC5, CBR4, DCK, SMG7, UBE2L6, ENOPH1, IGFBP4, NRIP1, ATP11B, TSPAN7, SERPINB4, NR2F1, CXCL11, SKIC8, FANCL,
SUCO, TMEM106C, TAGLN, XK, MICALL1, CD320, PODXL, FAM3C, CXCR4, KANK2, OGN, OPN3, TBC1D2B, SERPINB9, MELK, ISOC1, ZNF589, SLC2A1, BLTP1, ZNF331, BCAT2, CRYBG1, TRMT1L, PDGFRA, SERPINB3,
LSM5, ADAR, PNPLA6, KIF14, GBP2, FBXO21, ACOT7, NDRG1, UGDH, TNS1, SRD5A1, GALNT10, RSAD2, NEK7, LAMC1, ICMT, GREB1, FABP4, MX1, MEIS1, NTRK2, PLS3, ID3, LRRC17, NEFM,
GJA1, ACAP2, OAS1, SEH1L, GPC3, QSOX1, XAF1, HMG20A, OAS2, ANXA6, NUCKS1, ALDH5A1, APOL2, KRT6A, C1QA, RNF11, CBS, KRT6B, XCL1, MYH10, CPOX, ARG1, NSG1, UBE3B, PANK3,
BLTP2, MPRIP, IFIH1, VSNL1, PRC1, UPK1A, FBLN1, SFRP4, SERPINI1, NDC80, AREL1, CCL21, MAD2L1, CD38, PAFAH1B1, SEMA3C, SFN, RPS4Y1, XIC, SIDT2, PCYOX1L, GIPC2, COLEC11, NES, GPX2,
CA12, NUCB1, CREB3L2, DOCK10, BCR, PPP1R16B, PKN2, ANKRD27, ITSN2, PCP4, AKR7A3, SKIC3, NCAPD3, KCNAB2, IFI6, RBBP8, RIGI, SPRY1, RLIG1, MBOAT2, PPM1F, TNFSF13B, HERC2, NBEAL2, WARS1,
SNX1, MAGED2, LYPD3, LGALS3BP, TIE1, BTBD3, CERS6, PLSCR4, AVL9, CEL, SPRR2B, HNRNPA3, STON1, PIGN, ERLIN2, OASL, SAMSN1, CSGALNACT1, PTDSS1, HEPH, SPRR1A, SLC25A24, SPRR1B, COL14A1, IFI35,
IFIT1, TMEM106B, ADCY3, KRT1, KRT16, TIA1, TARDBP, PPP1CB, KANK1, CD69, ABCC1, ID4, PLXNA2, FECH, HDAC1, CDC7, TP53I3, ADD3, ANP32E, TMEM41B, USP1, MINPP1, CXCL9, HERC6, CTNND1

Decreased expression (250):
LTF TFPI2 GNAS CRYAB BAG3 TUBB2A PLAAT3 STC1 RETREG1 CRIP1 UCP2 S100A8 S100A10 SHTN1 KRT7 PDE4DIP CXCL8 MLF1 CST1 MAP4K4 MAFB HNMT CYP1B1 NKX3-1 GLUL
HSPA6 CRK IQCK ZBTB18 G0S2 CITED2 RXYLT1 ST18 ELL2 TNFSF10 ATF3 ANXA2 CXCL1 DKK1 TMC5 DUSP10 SYBU TOX3 E2F2 CD14 YBX3 ANXA2P2 GPX4 DHDDS COL15A1
NIBAN1 TNFRSF12A CCP110 RBPMS CHI3L2 SCGB2A1 NME5 CXADR PPP1R1A MCAM POSTN VCAN FPR1 SPOCK1 TNFAIP2 HMOX1 PRKAR2B CYP1A1 RAB32 ALOX5 ABCC3 OSMR THBS4 SLC1A3 PTGES
BEX4 CST4 AGR2 BTG1 CADM1 PCBP2 RCBTB2 FADS3 FOXG1 IL6ST PLIN1 CPVL PLCB4 S100A9 OGFRL1 PIP GSTZ1 CTSZ MAB21L1 NAMPT LIMCH1 PDGFA TPD52L1 KLF6 DEFB1
PLK2 AXL ZDHHC11 OLFML2B KLF9 RAI14 TRAM1 PPM1H DNAJB9 AP1S2 ASRGL1 CHRDL1 TNC TCEAL9 ARHGAP29 TGFBI NXN COL11A1 AK1 DSTN GDE1 STEAP3 FHL1 LYN CDC42
BTF3P11 RGS10 WFDC2 FXR1 CDC14B SERPINB8 ADAMTS5 SLC25A46 ATP1A2 SIGLEC15 SEC14L2 FN1 LMCD1 TMEM47 PMP22 S100A11 L1CAM FCN1 FGF13 RNASE2 EDN1 SLC4A4 ADIPOQ KCNJ16 MMP10
CD58 MXRA5 CX3CR1 TPPP3 NSA2 ASS1 PLEKHB1 OLR1 CNR1 GRB7 KHDRBS3 REEP1 CCDC86 ODAM DNAJC7 PITX3 HSPA1A TNFSF13 PLAUR COX7A1 DNAJC1 MMP7 GPATCH2 CORO1C SEPTIN4
STATH TSPO BEX1 TSPAN1 SPR TCIM ATP5PD PSMA7 ZIC1 DDIT3 REG1A LTB CNTN1 NREP FADS1 SCD5 C5AR1 MNDA SORBS1 RBMS1 NBEA AK4 MITF TSC22D1 GALNT14
TIMP4 LITAF ADAMTS1 STARD13 EPS8 SSX1 ETNPPL MT2A DEPTOR BBLN GNA11 NPY1R COBLL1 POPDC3 ATP6V1G1 ACLY COBL BASP1 PSAP SDC2 ACSL1 SOX9 BIN1 SEC61B PTER
PDZK1 PLAAT4 CYBB DHRS9 CA2 PGAP3 DPP4 SLN GUSBP3 EIF3H MT1X EIF2S3 FRS2 PKD1P1 DIXDC1 LZTFL1 CRAT PGGHG ARPP19 GPRC5B KLF2 H2AC8 HOXB6 IL17RB ACTA1

Link: https://ncbi.nlm.nih.gov/gene/2357
